Gene set: CPC003 PC3 6H-malonoben-10.0
Species: Homo sapiens
Database: Enrichr library LINCS L1000 Chem Pert
Set type: genes differentially expressed after treatment with a drug or compound
Resource: https://clue.io/

Up-regulated or higher (82):
- ABHD2 (abhydrolase domain containing 2, acylglycerol lipase)
- ADCY2 (adenylate cyclase 2)
- ADH5 (alcohol dehydrogenase 5 (class III), chi polypeptide)
- AGO2 (argonaute RISC catalytic component 2)
- ANKRD10 (ankyrin repeat domain 10)
- AP2S1 (adaptor related protein complex 2 subunit sigma 1)
- APOE (apolipoprotein E)
- AQP1 (aquaporin 1 (Colton blood group))
- ARHGAP28 (Rho GTPase activating protein 28)
- ASMT (acetylserotonin O-methyltransferase)
- ASRGL1 (asparaginase and isoaspartyl peptidase 1)
- ATF1 (activating transcription factor 1)
- ATP1A1 (ATPase Na+/K+ transporting subunit alpha 1)
- ATP2C1 (ATPase secretory pathway Ca2+ transporting 1)
- ATXN10 (ataxin 10)
- BABAM2 (BRISC and BRCA1 A complex member 2)
- C2CD5 (C2 calcium dependent domain containing 5)
- C5 (complement C5)
- CASP6 (caspase 6)
- CCL25 (C-C motif chemokine ligand 25)
- CD8B (CD8 subunit beta)
- CDH3 (cadherin 3)
- CDHR1 (cadherin related family member 1)
- CENPS (centromere protein S)
- CEP83 (centrosomal protein 83)
- CHMP1B (charged multivesicular body protein 1B)
- CLDN7 (claudin 7)
- COCH (cochlin)
- COL1A1 (collagen type I alpha 1 chain)
- CPS1 (carbamoyl-phosphate synthase 1)
- CRYGB (crystallin gamma B)
- DBH (dopamine beta-hydroxylase)
- DIPK2B (divergent protein kinase domain 2B)
- DOCK9 (dedicator of cytokinesis 9)
- ECD (ecdysoneless cell cycle regulator)
- EHD1 (EH domain containing 1)
- EMC7 (ER membrane protein complex subunit 7)
- ERC2 (ELKS/RAB6-interacting/CAST family member 2)
- ERLIN1 (ER lipid raft associated 1)
- ETF1 (eukaryotic translation termination factor 1)
- FMO2 (flavin containing dimethylaniline monoxygenase 2)
- FOXRED2 (FAD dependent oxidoreductase domain containing 2)
- GLP2R (glucagon like peptide 2 receptor)
- GNAS (GNAS complex locus)
- GRID2 (glutamate ionotropic receptor delta type subunit 2)
- GYS1 (glycogen synthase 1)
- H4C4 (H4 clustered histone 4)
- HNRNPH3 (heterogeneous nuclear ribonucleoprotein H3)
- HSD17B11 (hydroxysteroid 17-beta dehydrogenase 11)
- IFNA2 (interferon alpha 2)
- INHBE (inhibin subunit beta E)
- LRPAP1 (LDL receptor related protein associated protein 1)
- MAIP1 (matrix AAA peptidase interacting protein 1)
- MAPRE3 (microtubule associated protein RP/EB family member 3)
- MNAT1 (MNAT1 component of CDK activating kinase)
- MOCS2 (molybdenum cofactor synthesis 2)
- NOS3 (nitric oxide synthase 3)
- NTRK2 (neurotrophic receptor tyrosine kinase 2)
- NUBP2 (NUBP iron-sulfur cluster assembly factor 2, cytosolic)
- NUDT21 (nudix hydrolase 21)
- PHKB (phosphorylase kinase regulatory subunit beta)
- PLP1 (proteolipid protein 1)
- PLS3 (plastin 3)
- PLXDC1 (plexin domain containing 1)
- PLXNA1 (plexin A1)
- PODXL (podocalyxin like)
- PPP1R14B (protein phosphatase 1 regulatory inhibitor subunit 14B)
- PTK2B (protein tyrosine kinase 2 beta)
- RBM15B (RNA binding motif protein 15B)
- RFPL2 (ret finger protein like 2)
- RFX1 (regulatory factor X1)
- SERPINB3 (serpin family B member 3)
- SLC22A1 (solute carrier family 22 member 1)
- SLC38A6 (solute carrier family 38 member 6)
- SMC1A (structural maintenance of chromosomes 1A)
- SOD2 (superoxide dismutase 2)
- SPINK2 (serine peptidase inhibitor Kazal type 2)
- SRC (SRC proto-oncogene, non-receptor tyrosine kinase)
- SYK (spleen associated tyrosine kinase)
- UBE2C (ubiquitin conjugating enzyme E2 C)
- WNT7A (Wnt family member 7A)
- WSB2 (WD repeat and SOCS box containing 2)

Down-regulated or lower (17):
- APLNR (apelin receptor)
- DECR2 (2,4-dienoyl-CoA reductase 2)
- DNAH3 (dynein axonemal heavy chain 3)
- DUSP7 (dual specificity phosphatase 7)
- EPS8L2 (EPS8 signaling adaptor L2)
- FZD7 (frizzled class receptor 7)
- KIF14 (kinesin family member 14)
- LYRM1 (LYR motif containing 1)
- MAPKAPK2 (MAPK activated protein kinase 2)
- MBNL1 (muscleblind like splicing regulator 1)
- MLNR (motilin receptor)
- OXCT1 (3-oxoacid CoA-transferase 1)
- PRRC2C (proline rich coiled-coil 2C)
- RBMS1 (RNA binding motif single stranded interacting protein 1)
- RECK (reversion inducing cysteine rich protein with kazal motifs)
- RELB (RELB proto-oncogene, NF-kB subunit)
- UBR5 (ubiquitin protein ligase E3 component n-recognin 5)
